# GSE89018_12_v_14_cry2_mouse

Organism: Mus musculus (genes given as human orthologs)
Source: Harmonizome dataset RummaGEO Gene Perturbation Signatures
Set type: gene perturbation
Association: gene-gene perturbation associations by differential expression of genes across RNA-seq samples from NCBI GEO
Measurement: gene expression by RNA-seq

r143 wildtype mouse embryonic fibroblast hours dexamethasone vs r143 cry2 knockout mouse embryonic fibroblast hours dexamethasone (RummaGEO, )

Increased expression (1143):
AAAS ABCA1 ABCA9 ABCB7 ACO2 ACP6 ACSL3 ACTG2 ACTL6A ACVR2B ADAMTS4 ADAMTS5 ADAMTS7 ADAMTS9 ADAMTSL1 ADGRA2 ADGRG1 ADGRL1 ADH5 ADORA1 ADSL AFF3 AGAP1 AGGF1 AGRN
AHCY AHR AHSA1 AIF1L AKR1B1 ALDH7A1 ALG10 ALG13 ALG6 ALMS1 AMER2 AMOT ANAPC1 ANGPT2 ANK3 ANKH ANKMY2 ANKRD10 ANKS1B ANLN ANO3 ANO5 ANO8 ANP32E ANTXR1
AP2M1 APCDD1 APEX1 APOBEC3H ARAP2 ARHGAP11A ARHGAP18 ARHGAP19 ARHGAP24 ARHGAP35 ARHGAP36 ARHGDIB ARHGEF16 ARHGEF39 ARID1A ARID2 ARL15 ARL6IP6 ARMC10 ARSI ASF1B ASH2L ASPM ASPNAT ATAD2
ATAD5 ATM ATP11C ATP13A2 ATR ATRNL1 ATXN7L2 AURKA AURKB AUTS2 B3GNT5 B4GALNT4 BAALC BAIAP2L2 BARD1 BBX BCDIN3D BCL2 BCL2L11 BCL3 BCL7A BCL9 BDKRB2 BIRC5 BLM
BLMH BMP4 BNIP3L BRCA1 BRCA2 BRD7 BRD8 BRIP1 BST1 BUB1 BUB1B C15orf62 C1orf159 C2CD3 C4orf46 C6orf132 CACNA1A CACNA1C CACNA1G CACNA1H CAD CALCOCO1 CALHM5 CAMK2A CARD10
CARNS1 CASP2 CASP3 CASP7 CASP8AP2 CASTOR2 CBX1 CBX3 CBX4 CBX5 CBX6 CCDC34 CCDC85C CCHCR1 CCL17 CCL28 CCNA2 CCNB1 CCNB2 CCND2 CCNE1 CCNE2 CCNJL CCP110 CDC123
CDC23 CDC25B CDC25C CDC26 CDC45 CDC5L CDC6 CDC7 CDCA2 CDCA3 CDCA5 CDCA7 CDCA8 CDH17 CDH2 CDH3 CDIN1 CDK1 CDK2 CDK2AP1 CDK4 CDK5RAP2 CDKN1B CDKN2AIP CDON
CDS1 CELSR2 CENPA CENPE CENPF CENPH CENPI CENPK CENPL CENPN CENPQ CENPS CEP128 CEP131 CEP135 CEP152 CEP162 CEP192 CEP295 CEP55 CEP57L1 CEP78 CEP97 CERCAM CFTR
CHAF1A CHAF1B CHEK1 CHEK2 CHN1 CHRDL1 CHST2 CHTF18 CILK1 CIP2A CIT CKAP2 CKAP2L CKAP5 CKB CKS1B CLCC1 CLCN5 CLIP4 CLMN CLSPN CLSTN1 CMKLR1 CMKLR2 CMTM7
CNOT1 CNTRL CNTROB COCH COL19A1 COL4A3 COL4A4 COL4A5 COL4A6 COL7A1 COTL1 CPAP CPLANE1 CPNE1 CPSF1 CPXM2 CRACD CRMP1 CROCC CSE1L CSRNP2 CSTF2 CTC1 CTCF CTDSPL2
CTHRC1 CTNND2 CTPS1 CTXN1 CUL4B CUL7 CXADR CXXC5 CYBRD1 CYLD CYP1B1 CYP39A1 CYRIA CYSLTR1 DAB2 DACH1 DAPK1 DAZAP2 DBF4 DCAF15 DCAKD DCHS1 DCK DCLK1 DCLK3
DCLRE1A DCPS DCTD DDIAS DDX11 DDX52 DEK DENND2B DENND3 DEPDC1 DEPDC5 DGLUCY DHCR7 DHFR DHRS7 DIAPH3 DKK1 DKK3 DLGAP5 DLX1 DMRTA2 DNA2 DNAJC9 DNMT1 DOC2B
DOCK11 DOK5 DONSON DPF1 DPY30 DPYSL4 DROSHA DSCC1 DSN1 DTL DTX4 DUSP14 DUSP9 DUT DYNC1I1 E2F1 E2F7 E2F8 EBF2 ECT2 EDA2R EEPD1 EFCAB3 EFNA2 EFTUD2
EIF3L EIF4B ELFN1 ELMOD2 ELOVL6 EME1 ENY2 EPB41 EPB41L4A EPHB2 EPHB4 ERC2 ERCC6L ERI1 ERI2 ERLIN2 ESCO2 ESPL1 ETAA1 EVC EXO1 EXOSC2 EXOSC8 EYA1 EYA4
EZH2 EZR FADS1 FADS2 FAM111A FAM124A FAM131B FAM13C FANCA FANCB FANCD2 FANCG FANCI FANCM FBF1 FBLN1 FBN2 FBXO10 FBXO32 FBXO45 FBXO5 FBXO7 FEN1 FGFR2 FGFR3
FIGNL1 FIGNL2 FKBP4 FLRT3 FMR1 FNBP1L FNDC1 FNDC10 FOXA1 FOXA2 FOXM1 FOXN3 FOXQ1 FST FZD3 FZD6 G2E3 GAB1 GAP43 GAS1 GAS2L3 GBX2 GCHFR GDF15 GEN1
GFRA1 GGTA1 GINS1 GINS2 GINS4 GJD3 GLI3 GLIS3 GLRX GLYR1 GMNN GNPAT GOLM2 GPBAR1 GPC3 GPER1 GPM6B GPR39 GPRC5C GPSM2 GRAMD4 GRB10 GRHL3 GRK3 GSTCD
GTF3A GTF3C5 GTSE1 GYPC H1-0 H1-1 H1-2 H1-4 H1-5 H2AC19 H2AC20 H2AC25 H2AC4 H2AX H2AZ1 H2AZ2 H3C1 H3C13 HACD3 HASPIN HAT1 HAUS4 HAUS5 HAUS6 HCAR1
HCCS HCFC1 HDAC6 HELLS HERC6 HHIP HIRIP3 HJURP HLCS HMGB1 HMGB2 HMGB3 HMGN1 HMGN2 HMGXB4 HMMR HNRNPA1 HNRNPA2B1 HNRNPAB HNRNPC HNRNPM HNRNPR HPF1 HROB HSPA12B
HSPA1A HSPB2 HUNK ID4 IDH2 IFIT2 IFRD2 IGFBP2 IGFBP4 IKZF2 IL27RA ILF2 ILF3 IMPA2 INCENP INTS10 INTS12 INTS7 IPO11 IQGAP3 IRS1 ITGA3 ITGB3 ITIH2 ITPKB
ITPRIPL1 ITSN1 JAG1 JAK3 JARID2 JPT2 KANSL2 KARS1 KAT2A KAZN KCNK2 KCNMB1 KCTD12 KDM2B KIAA0586 KIAA1217 KIAA1549 KIAA1755 KIF11 KIF14 KIF15 KIF18A KIF18B KIF20A KIF20B
KIF22 KIF23 KIF2C KIF4A KLHL23 KMT5C KNL1 KNSTRN KNTC1 KPNA2 KSR1 LACC1 LAD1 LARP7 LBR LDHB LGALS9 LHFPL1 LHFPL2 LHX9 LIG1 LIN9 LLGL1 LMNB1 LMNB2
LMO7 LMTK3 LPIN1 LRP2 LRP8 LRRC17 LRRC40 LRRC42 LRRC8D LRRCC1 LSP1 LYAR MACROH2A2 MAD1L1 MAD2L1 MAP3K20 MAP3K9 MAPDA MAPK4 MARCKSL1 MAST3 MASTL MATCAP1 MBOAT2 MCM10
MCM2 MCM3 MCM4 MCM5 MCM6 MCM7 MCM8 MDC1 ME2 MEAF6 MEAK7 MEF2C MEGF6 MEGF9 MEIS2 MELK MEST METTL14 MEX3A MEX3B MFAP2 MGAT4A MIPOL1 MIS18A MIS18BP1
MKI67 MME MMP15 MMS22L MPHOSPH9 MRE11 MRPL18 MRPS6 MSANTD2 MSH2 MSH3 MSH6 MTBP MTF2 MTHFD1 MTSS1 MVD MXD3 MYBL2 MYCN MYEF2 MYG1 MYO18A MYO18B MYO1B
MYOCD N4BP2 N4BP3 NAA10 NADK2 NAP1L4 NASP NCAPD2 NCAPD3 NCAPG NCAPG2 NCAPH NCAPH2 NDC1 NDC80 NEIL3 NEK2 NELFCD NEMP2 NETO2 NEXMIF NFIB NFKB1 NIPAL4 NIPBL
NKD1 NKX6-1 NLRC3 NMNAT1 NMRAL1 NOG NOL6 NONO NOTCH1 NPHP4 NPNT NRDE2 NRGN NSD2 NSG1 NSL1 NSMAF NSMCE4A NT5C3B NT5DC2 NTN3 NUCKS1 NUDT12 NUDT5 NUF2
NUP107 NUP133 NUP155 NUP160 NUP188 NUP205 NUP50 NUP93 NUSAP1 OGN OIP5 OPN4 ORC1 ORC6 OSBPL6 P2RX7 PAG1 PALD1 PAPSS1 PARD3 PARN PARP1 PARP2 PAX2 PAX8
PAXBP1 PAXIP1 PBDC1 PBK PBX3 PCBP2 PCCA PCDHB14 PCLAF PCNA PCNT PCP4L1 PCSK9 PCYT1B PDCD4 PDE10A PDE5A PDGFD PDLIM4 PDPN PDPR PDS5B PDZD4 PERP PFAS
PHC1 PHF6 PHGDH PHYHIP PID1 PIDD1 PIGO PIK3C2B PIK3R3 PIMREG PITPNC1 PITRM1 PITX2 PKDCC PKHD1 PKN3 PKP2 PLA2G6 PLAC8 PLAT PLK1 PLK4 PLPBP PLSCR2 PLXDC2
PLXNB1 PMF1 PMS1 PNMA8B POFUT3 POLA1 POLA2 POLD1 POLD2 POLD3 POLE POLE2 POLQ POLR3K POPDC1 POU6F1 PPHLN1 PPIE PPIL1 PPIP5K1 PPP1R9A PRC1 PRICKLE1 PRIM1 PRKCI
PRKD3 PRKDC PRMT1 PRPF19 PRPF31 PRPS2 PRPSAP2 PRR11 PRR33 PRR5 PRRG1 PSCA PSD3 PSIP1 PSMC3IP PSMG1 PSMG2 PSRC1 PTGIS PTK7 PTMA PTPN13 PTPRD PTPRE PTPRZ1
PTRH2 PTX3 PYGB RAB27A RACGAP1 RAD18 RAD21 RAD50 RAD51 RAD51AP1 RAD51B RAD51C RAD54B RAD54L RANBP1 RANBP17 RANGAP1 RANGRF RASA3 RASGEF1B RASGRP3 RASL11A RASL12 RASSF2 RASSF5
RBBP4 RBBP8 RBL1 RBM20 RBM38 RBMX2 RCC1 RCC2 RECQL4 REEP1 RESF1 RETREG1 RFC1 RFC2 RFC3 RFC4 RFC5 RFWD3 RFX3 RGL3 RGMA RGS17 RGS4 RIF1 RIMS1
RIMS2 RIPK4 RNF122 RNF130 RNF157 RNF168 RNF43 ROBO1 ROBO2 ROR2 RPA1 RPA2 RPA3 RPL8 RPS6KA1 RPS7 RRM1 RRM2 RTEL1 RTN1 RTTN RYR3 S1PR1 SAAL1 SAE1
SASS6 SATB1 SAXO6 SBK1 SBSN SCAF11 SCRIB SCUBE3 SDC1 SEC14L1 SEC16B SELENOH SEMA3C SEMA3E SENP1 SEPHS1 SEPTIN6 SERPINE2 SET SF3A3 SGO1 SGO2 SH3BGR SH3BGRL2 SHANK3
SHCBP1 SHMT1 SHROOM2 SHROOM4 SIAE SINHCAF SIPA1L1 SIRPA SIVA1 SKA1 SKA3 SKP2 SLBP SLC12A2 SLC12A7 SLC16A7 SLC1A1 SLC20A2 SLC22A23 SLC25A13 SLC38A1 SLC38A2 SLC38A4 SLC39A8 SLC43A1
SLC43A3 SLC5A3 SLC6A17 SLCO4A1 SLF1 SLF2 SLTM SMARCA5 SMARCC1 SMARCD1 SMC2 SMC3 SMC4 SMCHD1 SMIM3 SMTN SNAI2 SNN SNRPA1 SNTG1 SOBP SOCS3 SORCS2 SORT1 SOX11
SOX12 SOX6 SP1 SPAG5 SPATS2 SPC24 SPC25 SPDL1 SPIDR SPP1 SRBD1 SRRT SRSF2 SRSF3 SRSF4 SRSF7 SSBP3 SSRP1 ST13 ST6GALNAC2 ST8SIA2 STARD4 STC2 STIL STK35
STMN1 STMN2 STOML2 STXBP4 STXBP6 SULF2 SUPT16H SUPT4H1 SUV39H1 SUV39H2 SUZ12 SYNE2 SYNE3 SYT1 SYT11 TACC3 TACSTD2 TAF1D TAF2 TANGO6 TARS3 TBC1D16 TBC1D31 TBC1D4 TBC1D9
TCAF1 TCEAL3 TCF19 TCOF1 TDP1 TEAD2 TEDC1 TENM3 TET1 TFAP4 TFCP2L1 TFDP1 TFPI TFRC TGFBRAP1 TGIF2 THSD4 THSD7A TIA1 TIAM1 TICRR TIMELESS TINAGL1 TIPE1 TIPIN
TK1 TMED4 TMEM121 TMEM132A TMEM132E TMEM144 TMEM151B TMEM267 TMEM35A TMEM44 TMEM94 TMEM98 TMOD2 TMPO TMTC4 TNFRSF21 TNMD TNRC6B TONSL TOP2A TOP3A TOPBP1 TOPORS TP53 TP53BP1
TP53I11 TPRG1 TPX2 TRA2B TRERF1 TRIM28 TRIM36 TRIM37 TRIM59 TRIP13 TROAP TRPS1 TSC22D1 TSGA10 TSLP TSPAN12 TSPAN18 TSPAN6 TSPAN7 TSPOAP1 TTC3 TTF2 TTI1 TTK TTLL12
TTYH3 TUBA1B TUBG1 TUBGCP2 TUBGCP3 TYMS UBALD2 UBASH3B UBE2C UBE2E3 UBE4B UBTF UHRF1 UMPS UNC13C UNG USP1 USP37 USP49 VANGL2 VASH2 VIT VRK1 WBP11 WDHD1
WDR19 WDR6 WDR62 WDR90 WNK4 WNT16 WNT5B WRN WWC1 XKR5 XNDC1N XPO1 XRCC6 XRN2 XYLT1 YBX1 YEATS2 ZBTB12 ZBTB7C ZC3H7B ZC3HAV1 ZDHHC15 ZDHHC6 ZFAND1 ZFP41
ZGRF1 ZIC1 ZIC2 ZIC4 ZIC5 ZMYM3 ZMYND8 ZNF184 ZNF22 ZNF367 ZNF395 ZNF518B ZNF618 ZNF703 ZNF704 ZNF740 ZRANB3 ZWILCH

Decreased expression (1139):
AACS, ABCA5, ABHD2, ABI1, ACAN, ACOX1, ACTA1, ACTN4, ADAMTS10, ADAMTS12, ADAMTS2, ADAMTSL4, ADCY1, ADCY2, ADCY4, ADIPOR1, ADM, ADPGK, ADSS1, AEBP1, AFAP1, AFF4, AGPAT3, AHCTF1, AKIRIN1,
AKT2, ALCAM, ALDH1L2, ALDH6A1, ALS2CL, AMOTL1, ANG, ANK2, ANKRD12, ANKRD13A, ANKRD44, ANXA11, ANXA4, ANXA7, AOC3, AP1G1, AP3D1, AP3S1, APBB1IP, APBB2, APOH, AQP1, ARF4, ARFGEF1, ARFGEF2,
ARFIP2, ARHGAP22, ARHGAP23, ARHGAP31, ARHGEF12, ARHGEF37, ARHGEF7, ARID3A, ARID5B, ARIH1, ARL1, ARL5A, ARL8A, ARPC2, ASAH1, ASB1, ASCC2, ASCC3, ASPN, ASS1, ATF5, ATF6, ATG12, ATOSB, ATP10A,
ATP13A3, ATP2A3, ATP2B1, ATP5F1B, ATP6AP1, ATP6V0B, ATP6V0C, ATP6V0D1, ATP6V1E1, ATP6V1G1, ATP6V1H, ATP8B2, ATP9B, ATRN, B3GLCT, B3GNT9, B4GALT1, B4GALT5, B4GAT1, BAZ2A, BCAM, BCL2L1, BCL2L2, BEAN1, BEND6,
BET1L, BGN, BICD2, BID, BLCAP, BLTP3B, BMP1, BMP8A, BMPER, BMPR2, BROX, BSG, BTBD10, BZW1, C11orf24, C11orf97, C18orf32, C18orf54, C1GALT1, C5orf15, CAB39, CACNB1, CACNG7, CACUL1, CADM4,
CALM1, CALM2, CALM3, CALU, CAMK2D, CAMSAP1, CAMSAP2, CAP1, CAPN2, CARMIL1, CASQ2, CAST, CBLB, CCDC25, CCDC6, CCDC80, CCN2, CCN4, CCN5, CD164, CD248, CD63, CD9, CDC42BPA, CDC42SE2,
CDC50A, CDIPT, CDK14, CDK5R1, CDKL2, CDKN1C, CDKN2B, CEMIP2, CEP170B, CERS2, CERS4, CERS6, CFLAR, CGREF1, CGRRF1, CHD9, CHMP2A, CHMP3, CHP1, CHPF, CHPF2, CHST11, CHSY1, CKAP4, CLDN3,
CLEC14A, CLIC4, CLOCK, CLTA, CLTB, CLTC, CNN2, CNOT12, COBLL1, COL10A1, COL12A1, COL14A1, COL15A1, COL1A1, COL1A2, COL3A1, COL4A1, COL4A2, COL5A1, COL5A2, COL5A3, COLEC10, COPA, COPS5, COPS9,
COPZ2, COX4I2, COXFA4L2, CPA6, CPEB1, CPEB2, CPT1A, CRABP1, CREB3, CREB3L1, CREB3L2, CREBL2, CRIP1, CRIP2, CRY1, CRY2, CRYBG3, CSF1, CSNK1G1, CSPG4, CSRP2, CSTB, CTBS, CTNNA1, CTNNB1,
CTSD, CTSL, CUEDC1, CYB5R1, CYP20A1, CYSTM1, CYTH3, DAG1, DBNDD2, DCAF6, DCBLD2, DCTN2, DCUN1D3, DDIT3, DDR2, DEGS1, DES, DESI2, DHX33, DIP2C, DLG4, DLG5, DLGAP4, DLK2, DMPK,
DNAAF9, DNAJA4, DNAJB14, DNAJC10, DNAJC25, DNAJC5, DNM2, DNPEP, DOCK9, DOK1, DOP1B, DPYSL3, DSE, DST, DSTYK, DUSP11, DUSP3, DUSP4, DUSP7, DYNC1LI1, DYNLT3, E2F6, EBF1, EBF4, ECE1,
ECM1, EDEM3, EEA1, EEF2K, EFEMP1, EFEMP2, EFNB1, EHD1, EHD3, EIF3J, EIF4E3, EIF5A2, ELOA, EML1, EML2, EMP1, EMP2, EN1, ENAH, ENDOD1, ENG, ENO3, ENPP5, ENTREP3, EPAS1,
EPB41L1, EPB41L2, EPB41L3, EPHA2, EPHA3, EPHA4, EPS8, EPS8L2, ERLN, ERN1, ERO1A, ESD, ESRP2, ESYT2, EXOC5, EXOC6B, EXTL3, F11R, F2R, FABP4, FADS3, FAH, FAM117B, FAM20B, FAM219A,
FAM8A1, FARP1, FBLN2, FBLN5, FBN1, FBXL2, FBXO28, FBXO40, FBXW11, FERMT2, FEZ1, FGD3, FGF2, FHIP1A, FHL2, FHL5, FIBIN, FJX1, FKBP10, FKBP14, FKBP9, FLII, FLNC, FMOD, FN1,
FNDC3B, FOXL1, FOXS1, FPGT, FRK, FRMD4A, FRS2, FSCN2, FSTL3, FTH1, FTL, FUCA2, FURIN, FYN, FZD7, GAB2, GABARAP, GADD45G, GALNT1, GALNT16, GALNT2, GARNL3, GARRE1, GARS1, GAS7,
GATA2, GATA3, GBA1, GCNT2, GDAP2, GFPT1, GGH, GHITM, GINM1, GIPC2, GJA3, GMFB, GNA11, GNAI3, GNAQ, GNB4, GNG2, GNS, GOLIM4, GOLPH3, GOPC, GORASP2, GOSR2, GOT1, GPC4,
GPNMB, GPX3, GREM2, GRK2, GSTO1, GULP1, HABP4, HAVCR2, HCFC2, HCK, HCLS1, HDAC4, HDAC9, HDLBP, HDX, HEATR5A, HERPUD2, HHAT, HHIPL1, HIC1, HID1, HIF1A, HIP1, HIPK1, HIPK2,
HIPK3, HIVEP1, HK1, HM13, HMBOX1, HOXA7, HOXB9, HOXC4, HOXC5, HOXC6, HOXC8, HOXC9, HOXD8, HSPA12A, HSPB1, HSPB7, HSPB8, HTR1B, HTR2A, HYCC2, IFFO2, IFI27L2, IFNGR2, IGFBP6, IKBKG,
IL2RG, IL36R, IMPACT, INO80D, INPP5A, INSIG2, IPO13, IPO5, IQGAP1, IRX2, ISLR, ITGA11, ITGA5, ITGA7, ITGA8, ITGA9, ITGAV, ITGBL1, ITM2B, ITM2C, ITPRID2, ITPRIP, JADE1, JAK1, JAM2,
JCAD, KALRN, KANK1, KAT6B, KCNF1, KCNK6, KCTD10, KDELR3, KDM5B, KIF1A, KIF1C, KIF21B, KIF5C, KLF9, KLHDC8A, KLHL18, KLHL28, KLHL30, KLRG2, KRT7, LAMA5, LAMC1, LAMP1, LARP4B, LATS1,
LAYN, LBH, LCLAT1, LDAF1, LGALS3, LGALSL, LIMD1, LIMK1, LIMS2, LMBRD1, LNPEP, LOX, LOXL1, LOXL3, LOXL4, LRATD2, LRIG1, LRP1, LRP10, LRP5, LRRC32, LRRC4C, LRRC58, LRRFIP1, LTBP1,
LTBP3, LUZP1, LXN, LYNX1, LYST, M1AP, MAB21L4, MACIR, MAEA, MAN2B2, MANBA, MAP3K5, MAP3K6, MAP4, MAP4K4, MAP6, MAPK1, MAPK13, MAPKAPK3, MAPRE3, MARCHF8, MARK1, MARVELD1, MASP1, MATN4,
MAX, MBD2, MBNL1, MBNL2, MCAM, MCFD2, MCOLN2, MDM2, ME1, MED13L, MEF2A, MEF2D, MERTK, MFAP3L, MFAP5, MFSD2A, MGAT5, MGST3, MIA3, MICAL1, MICAL2, MICU3, MID2, MINDY2, MINDY3,
MLLT11, MLPH, MMP14, MMP23B, MOB1A, MOB2, MOB3A, MOCOS, MOGAT2, MON2, MPP7, MRC2, MROH1, MSI2, MSRB3, MTHFR, MTNR1B, MXD4, MXRA7, MYL6, MYLK, MYO1C, MYO1D, MYO1E, MYO9B,
MYOM1, MYOM2, MYORG, NABP1, NBEAL1, NBL1, NCDN, NCOA4, NDEL1, NDFIP1, NDFIP2, NDN, NDRG4, NECTIN1, NECTIN3, NEDD9, NEK7, NEK9, NFATC1, NFE2L1, NFE2L2, NGF, NHLRC3, NHS, NIBAN1,
NIBAN2, NID2, NKX3-2, NNMT, NOP2, NOTCH3, NOTCH4, NOX4, NPC2, NPDC1, NPLOC4, NPTN, NR2F2, NR3C1, NRIP3, NRP1, NT5DC3, NUCB2, NUDT4, NUFIP2, NUMBL, NUPR1, NUS1, NUTF2, NXPH3,
NXPH4, NYAP1, OAF, OLFML2B, ORAI2, ORMDL3, OSBPL5, OSBPL8, OSTF1, OXR1, P2RX1, P2RX4, P2RX5, P2RY2, P2RY6, P3H3, P4HA1, P4HA2, P4HA3, PACSIN2, PAK1, PAK3, PALM2AKAP2, PAPPA, PAPSS2,
PAQR8, PARP8, PAX1, PCDH1, PCDH11X, PCDH20, PCGF5, PCMT1, PCOLCE, PCYT1A, PDE12, PDE3A, PDGFA, PDGFC, PDGFRB, PDK4, PDLIM1, PDRG1, PEA15, PEAK1, PEAR1, PEDS1, PELI2, PER2, PFKP,
PGAP4, PGM5, PHLDB2, PI15, PICALM, PIEZO2, PIGM, PIK3C2A, PIK3R1, PIP5K1C, PISD, PITPNA, PITPNM2, PKD1, PLA2R1, PLAC9, PLAU, PLB1, PLCD1, PLCXD2, PLD3, PLEK, PLEKHA1, PLEKHB2, PLEKHH3,
PLEKHO2, PLOD2, PMAIP1, PMEPA1, PMP22, POFUT2, POFUT4, POGK, POMGNT1, PON3, POSTN, POU3F4, PPME1, PPP1R13L, PPP1R14A, PPP1R18, PPP1R3A, PPP3R1, PPP4R1, PRDX5, PREB, PRELP, PREX2, PRKAA2, PRKAB2,
PRKACB, PRKAR1B, PRKCA, PRKX, PRR5L, PRRC1, PRSS23, PRUNE2, PSAP, PSMB5, PSMD8, PSPC1, PTGFRN, PTGS1, PTK2B, PTN, PTPN11, PTPRB, PTPRK, PTPRN, PTRH1, PTTG1IP, PXK, QSOX1, RAB14,
RAB23, RAB27B, RAB31, RAB32, RAB33B, RAB3GAP2, RAB3IP, RAB5B, RAB7A, RAB8B, RABGAP1L, RALB, RAP1B, RAP1GAP2, RAP2A, RAPH1, RARA, RARRES1, RASA2, RASA4, RASSF1, RASSF3, RASSF6, RASSF8, RB1CC1,
RBFOX1, RBMS3, RBPMS2, RC3H2, REEP3, RELCH, RELT, REM1, RET, RFK, RFLNB, RFTN1, RGMB, RGP1, RGS5, RHBDD1, RHBDF1, RHEB, RHOA, RHOC, RHOJ, RIC8A, RIN1, RIOK3, RIPK3,
RND1, RNF11, RNF128, RNF13, RNF146, RNF41, RNF6, ROCK2, ROR1, RPS6KC1, RRAGC, RSPO3, RTCB, RTL3, RTRAF, RUNX2, RUSC1, RXYLT1, S100A16, SACK1H, SACS, SAMD4A, SAMD4B, SAMD8, SAR1A,
SARAF, SASH1, SBDS, SCAMP2, SCAP, SCRN1, SCYL1, SDC4, SEC22B, SEC23A, SEC24A, SEC31A, SELENOM, SELP, SEMA3B, SENP6, SEPTIN8, SEPTIN9, SERINC1, SERINC2, SERINC3, SERPINE1, SERPINF1, SGCD, SGMS2,
SGPL1, SH2B3, SH3GL1, SH3GLB1, SH3RF1, SHMT2, SHOC2, SHROOM3, SLC17A9, SLC18A1, SLC1A4, SLC25A30, SLC25A37, SLC26A1, SLC2A10, SLC2A13, SLC30A7, SLC30A9, SLC35E4, SLC35F5, SLC38A10, SLC39A14, SLC3A2, SLC41A2, SLC45A3,
SLC48A1, SLC66A3, SLC67A1, SLC6A6, SLC6A8, SLC7A3, SLC7A6, SLC9A6, SLMAP, SMARCD3, SMCO4, SMG1, SMG7, SMOC1, SMPDL3A, SMYD2, SNAP23, SNCG, SNED1, SNRK, SNRPN, SNTA1, SNX18, SNX2, SNX24,
SNX3, SNX30, SNX8, SNX9, SOCS5, SORCS1, SPAG9, SPARC, SPEG, SPHK1, SPINT2, SPIRE1, SPSB1, SPTBN1, SPTLC1, SPTLC2, SQSTM1, SRC, SRGAP1, SRI, SRP9, SRRM4, SSH1, SSH3, ST6GALNAC4,
ST7L, STAT3, STAT6, STEAP2, STIM1, STING1, STK24, STK25, STK40, STON1, STX2, STX7, STXBP1, SULF1, SUOX, SUPT20H, SURF4, SUSD2, SUSD5, SVIL, SYDE1, SYK, SYNC, SYNJ2, SYNPO2,
SYNPO2L, TAB2, TAGLN, TAGLN2, TASOR, TATDN2, TBC1D1, TBC1D20, TBC1D2B, TBC1D8B, TBC1D9B, TBX1, TBX20, TCEAL9, TCF25, TCN2, TEAD4, TEX264, TGFB2, TGM2, THBS1, THBS2, THY1, TICAM1, TIGD4,
TIMM17A, TIMP2, TIMP3, TJP2, TLN2, TLR5, TM4SF1, TMBIM1, TMCC2, TMCC3, TMED10, TMED5, TMED9, TMEM115, TMEM119, TMEM120A, TMEM127, TMEM151A, TMEM167B, TMEM170B, TMEM181, TMEM252, TMEM254, TMEM263, TMEM33,
TMEM88, TMEM9B, TMTC1, TNC, TNFAIP1, TNFAIP2, TNFRSF11A, TNFRSF12A, TNFRSF1A, TNFRSF1B, TNFSF18, TNNI3K, TNPO1, TNRC18, TNS2, TNS3, TOB1, TOLLIP, TOR1AIP2, TOR3A, TOX4, TP53INP2, TPCN2, TPST2, TRAK2,
TRIB3, TRIM16, TRIM35, TRIP12, TRPC6, TSC22D2, TSC22D3, TSKU, TSPAN2, TSPAN31, TTC39B, TTC7B, TTLL7, TUBB2A, TWIST2, TXNDC16, TXNDC5, TXNDC9, TXNIP, TXNRD1, UAP1, UBE2D3, UBE2F, UBE2G2, UBE2W,
UBIAD1, UBL4A, UBXN2A, UBXN4, UCHL1, UCK2, UHMK1, ULBP1, UNKL, USP16, USP25, USP32, USP48, VAMP2, VAPA, VAPB, VCAM1, VCF1, VEZF1, VLDLR, VPS13D, VPS25, VPS26A, WASHC4, WBP1L,
WDR1, WDR37, WDR47, WLS, WNT10B, WWP1, WWP2, WWTR1, XIRP1, XIRP2, XK, XPOT, XPR1, YIF1A, YKT6, YPEL5, ZBTB34, ZBTB38, ZBTB4, ZBTB46, ZBTB7A, ZBTB7B, ZDHHC14, ZDHHC2, ZDHHC9,
ZEB2, ZFAND2A, ZFAND3, ZFC3H1, ZFYVE27, ZHX2, ZHX3, ZNF182, ZNF296, ZNF451, ZNF521, ZSWIM6, ZWINT, ZZEF1

Study: GSE89018
Link: https://rummageo.com/term-search?q=GSE89018
